# CPC004 PC3 24H-gw 4064-10.0

Organism: Homo sapiens
Source: Enrichr library LINCS L1000 Chem Pert
Set type: genes differentially expressed after treatment with a drug or compound
Resource: https://clue.io/

Up-regulated or higher (33):
- BTF3P11 (basic transcription factor 3 pseudogene 11)
- MLEC (malectin)
- EP300 (EP300 lysine acetyltransferase)
- DBH (dopamine beta-hydroxylase)
- CD81 (CD81 molecule)
- ADH5 (alcohol dehydrogenase 5 (class III), chi polypeptide)
- DYNC1LI2 (dynein cytoplasmic 1 light intermediate chain 2)
- NR2F6 (nuclear receptor subfamily 2 group F member 6)
- IL22RA1 (interleukin 22 receptor subunit alpha 1)
- BRD3OS (BRD3 opposite strand)
- CNMD (chondromodulin)
- PMPCA (peptidase, mitochondrial processing subunit alpha)
- SLC27A3 (solute carrier family 27 member 3)
- IGHM (immunoglobulin heavy constant mu)
- ANKRD12 (ankyrin repeat domain 12)
- LDLRAP1 (low density lipoprotein receptor adaptor protein 1)
- COPZ1 (coat protein complex I subunit zeta 1)
- CLN3 (CLN3 lysosomal/endosomal transmembrane protein, battenin)
- ASPN (asporin)
- PPP1R14B (protein phosphatase 1 regulatory inhibitor subunit 14B)
- ASRGL1 (asparaginase and isoaspartyl peptidase 1)
- KLHL26 (kelch like family member 26)
- MARS1 (methionyl-tRNA synthetase 1)
- PIGF (phosphatidylinositol glycan anchor biosynthesis class F)
- TAPBPL (TAP binding protein like)
- HMOX1 (heme oxygenase 1)
- CEP76 (centrosomal protein 76)
- HUS1 (HUS1 checkpoint clamp component)
- GCLC (glutamate-cysteine ligase catalytic subunit)
- PGAM1 (phosphoglycerate mutase 1)
- INF2 (inverted formin 2)
- CHAC1 (ChaC glutathione specific gamma-glutamylcyclotransferase 1)
- HMBS (hydroxymethylbilane synthase)

Down-regulated or lower (15):
ZNF91, NXT1, ZNF787, ZNF287, ACO2, BAHD1, ADGRB1, WASF3, ZNF862, CIB2, ADAMTS2, GYG2, DHRS2, ZSCAN18, DPYD
